Gene set: MGS1396 Murine muscle 2d post treatment TLR4 agonist SE v control PBS treated GSE43373
Species: Mus musculus
Database: Enrichr library SysMyo Muscle Gene Sets
Study: GSE43373
Set type: genes differentially expressed in disease samples or models against controls
Resource: http://sys-myo.rhcloud.com/

Down-regulated or lower (142):
Tecr Ctsd Akt1 Nudt3 Pde5a Dtnbp1 Rps24-ps3 Smpdl3a Rpl4 Mtfr1 Gabarap Pecam1 Mpst Kyat1 Des Myl3 Selenot Nnt Plod2 Cacna1s Hoxd8 Mid1ip1 Brd2 Ctla2a Mrpl12
Myh7 3000002C10Rik Ugt8a Tpbgl Sorbs1 Herpud1 Mob2 Pcp4l1 Mcee Mbp Asb8 Eef1b2 Dusp28 H2-K1 Fgf1 Pccb Gm9794 Mpz Rab5c Lmo4 Mtx2 Cd55 Sdhd Sgta Mrpl16
Npepl1 Prmt1 Cfd Sdhc Tmsb4x Mcu Tnnc1 Cct8 Immt Gpm6a Ywhag Dapk3 Tpgs1 Uqcrc1 Sparcl1 Lrrc39 Nr4a1 Fndc5 Mapkapk2 Csrp1 Mlf2 Drap1 Lcn2 Kars1 Dnajc14
Bcam Clec14a Clec2d Hoxd9 Alas2 Slc2a4 Aamp Mast1 Pfn1 Tsc2 Cd59a Stard10 Krt18 Tomm40 Epm2a Gpx3 Tmem38b Coq10a Tnnt1 Rasd2 Smyd1 Got1 Rorc Ppm1a Scn4a
Rac1 G0s2 Ube2m Enpp5 Pmp22 Ckmt2 Fxr2 Arl6ip5 Pla2g12a Snrpn Hp Me3 Prx Mfn2 B2m Abhd12 Cited2 Sln Dcun1d5 Cops7a Rps14 Id1 Esrra Mpi Mcpt4
Casq2 Hoxd10 Gm13880 Psmd7 Ndrg1 Adamtsl4 Fkbp8 Serpinb6a Kpna3 Mb Cpeb2 Ap4s1 Max Id3 Echs1 Cd9 Mlf1
